Organism: Homo sapiens
Source: Harmonizome dataset Tahoe Therapeutics Tahoe 100M Perturbation Atlas
Set type: drug perturbation
Association: gene-drug perturbation associations by differential expression of gene following drug perturbation
Measurement: gene expression by RNA-seq

Increased expression (100):
- IGFBP3 (insulin like growth factor binding protein 3)
- EEF2 (eukaryotic translation elongation factor 2)
- CD55 (CD55 molecule (Cromer blood group))
- HERC4 (HECT and RLD domain containing E3 ubiquitin protein ligase 4)
- PSD3 (pleckstrin and Sec7 domain containing 3)
- HSP90B1 (heat shock protein 90 beta family member 1)
- MAML3 (mastermind like transcriptional coactivator 3)
- FTH1 (ferritin heavy chain 1)
- GBE1 (1,4-alpha-glucan branching enzyme 1)
- ADAMTS6 (ADAM metallopeptidase with thrombospondin type 1 motif 6)
- NPAS2 (neuronal PAS domain protein 2)
- EFNA5 (ephrin A5)
- DNER (delta/notch like EGF repeat containing)
- RPS12 (ribosomal protein S12)
- SMOC1 (SPARC related modular calcium binding 1)
- PM20D1 (peptidase M20 domain containing 1)
- PYGL (glycogen phosphorylase L)
- DCBLD2 (discoidin, CUB and LCCL domain containing 2)
- VIM (vimentin)
- PABPC1 (poly(A) binding protein cytoplasmic 1)
- SERPINE2 (serpin family E member 2)
- NDRG1 (N-myc downstream regulated 1)
- FMNL2 (formin like 2)
- INTS6 (integrator complex subunit 6)
- DST (dystonin)
- PRKN (parkin RBR E3 ubiquitin protein ligase)
- P4HB (prolyl 4-hydroxylase subunit beta)
- MT2A (metallothionein 2A)
- PDE10A (phosphodiesterase 10A)
- CITED2 (Cbp/p300 interacting transactivator with ED-rich tail 2)
- COL4A5 (collagen type IV alpha 5 chain)
- CD44 (CD44 molecule (IN blood group))
- CXCL8 (C-X-C motif chemokine ligand 8)
- PHLDA1 (pleckstrin homology like domain family A member 1)
- KYNU (kynureninase)
- RASSF8 (Ras association domain family member 8)
- GPRC5A (G protein-coupled receptor class C group 5 member A)
- FNDC3A (fibronectin type III domain containing 3A)
- NHS (NHS actin remodeling regulator)
- STC1 (stanniocalcin 1)
- ABL2 (ABL proto-oncogene 2, non-receptor tyrosine kinase)
- RAD51B (RAD51 paralog B)
- ERO1A (endoplasmic reticulum oxidoreductase 1 alpha)
- ZEB2 (zinc finger E-box binding homeobox 2)
- SMAD2 (SMAD family member 2)
- RACK1 (receptor for activated C kinase 1)
- COL4A6 (collagen type IV alpha 6 chain)
- ESYT2 (extended synaptotagmin 2)
- RPL37A (ribosomal protein L37a)
- TNFAIP3 (TNF alpha induced protein 3)
- RPS3 (ribosomal protein S3)
- PRELID2 (PRELI domain containing 2)
- CTBP2 (C-terminal binding protein 2)
- NFAT5 (nuclear factor of activated T cells 5)
- IMMP2L (inner mitochondrial membrane peptidase subunit 2)
- DOCK4 (dedicator of cytokinesis 4)
- SPTBN1 (spectrin beta, non-erythrocytic 1)
- AUTS2 (activator of transcription and developmental regulator AUTS2)
- CTIF (cap binding complex dependent translation initiation factor)
- ARIH1 (ariadne RBR E3 ubiquitin protein ligase 1)
- LIMCH1 (LIM and calponin homology domains 1)
- FLNA (filamin A)
- AKAP13 (A-kinase anchoring protein 13)
- LAMA5 (laminin subunit alpha 5)
- NFE2L1 (NFE2 like bZIP transcription factor 1)
- DDIT4 (DNA damage inducible transcript 4)
- SH3KBP1 (SH3 domain containing kinase binding protein 1)
- COL8A1 (collagen type VIII alpha 1 chain)
- PCBP2 (poly(rC) binding protein 2)
- SCD (stearoyl-CoA desaturase)
- HDAC4 (histone deacetylase 4)
- MCL1 (MCL1 apoptosis regulator, BCL2 family member)
- NHSL1 (NHS like 1)
- LMAN1 (lectin, mannose binding 1)
- ASCC3 (activating signal cointegrator 1 complex subunit 3)
- GFPT1 (glutamine--fructose-6-phosphate transaminase 1)
- PRKAA2 (protein kinase AMP-activated catalytic subunit alpha 2)
- SNCA (synuclein alpha)
- GPC6 (glypican 6)
- CALR (calreticulin)
- KLF7 (KLF transcription factor 7)
- GRB10 (growth factor receptor bound protein 10)
- SLC38A2 (solute carrier family 38 member 2)
- COPA (coat protein complex I subunit alpha)
- EPHA4 (EPH receptor A4)
- SRRM2 (serine/arginine repetitive matrix 2)
- TMEM144 (transmembrane protein 144)
- KDM4C (lysine demethylase 4C)
- AP1S3 (adaptor related protein complex 1 subunit sigma 3)
- DPYSL2 (dihydropyrimidinase like 2)
- GLRX (glutaredoxin)
- RPS8 (ribosomal protein S8)
- UBAP2L (ubiquitin associated protein 2 like)
- RABGEF1 (RAB guanine nucleotide exchange factor 1)
- BNIP3L (BCL2 interacting protein 3 like)
- RPS27 (ribosomal protein S27)
- BNIP3 (BCL2 interacting protein 3)
- CREB5 (cAMP responsive element binding protein 5)
- INHBA (inhibin subunit beta A)
- FLNB (filamin B)

Decreased expression (100):
- TXNRD1 (thioredoxin reductase 1)
- PTMA (prothymosin alpha)
- CYP1B1 (cytochrome P450 family 1 subfamily B member 1)
- TM4SF1 (transmembrane 4 L six family member 1)
- TPT1 (tumor protein, translationally-controlled 1)
- GAPDH (glyceraldehyde-3-phosphate dehydrogenase)
- NAMPT (nicotinamide phosphoribosyltransferase)
- ASPH (aspartate beta-hydroxylase)
- TFPI2 (tissue factor pathway inhibitor 2)
- HSP90AA1 (heat shock protein 90 alpha family class A member 1)
- NUCKS1 (nuclear casein kinase and cyclin dependent kinase substrate 1)
- RPS24 (ribosomal protein S24)
- GDA (guanine deaminase)
- COL5A2 (collagen type V alpha 2 chain)
- NPM1 (nucleophosmin 1)
- MYOF (myoferlin)
- TMSB10 (thymosin beta 10)
- RBM39 (RNA binding motif protein 39)
- SLC7A2 (solute carrier family 7 member 2)
- PCBP3 (poly(rC) binding protein 3)
- HNRNPA2B1 (heterogeneous nuclear ribonucleoprotein A2/B1)
- SRGN (serglycin)
- PTGR1 (prostaglandin reductase 1)
- ATP5F1B (ATP synthase F1 subunit beta)
- NRCAM (neuronal cell adhesion molecule)
- RPS6 (ribosomal protein S6)
- HNRNPU (heterogeneous nuclear ribonucleoprotein U)
- NEK7 (NIMA related kinase 7)
- PDE4D (phosphodiesterase 4D)
- IFIT3 (interferon induced protein with tetratricopeptide repeats 3)
- SMYD3 (SET and MYND domain containing 3)
- AKR1C1 (aldo-keto reductase family 1 member C1)
- HSP90AB1 (heat shock protein 90 alpha family class B member 1)
- PALLD (palladin, cytoskeletal associated protein)
- RPL38 (ribosomal protein L38)
- RPS21 (ribosomal protein S21)
- SLC39A8 (solute carrier family 39 member 8)
- CENPF (centromere protein F)
- EIF3A (eukaryotic translation initiation factor 3 subunit A)
- HNRNPK (heterogeneous nuclear ribonucleoprotein K)
- NALF1 (NALCN channel auxiliary factor 1)
- CTSL (cathepsin L)
- RPL36A (ribosomal protein L36a)
- FTL (ferritin light chain)
- CALM2 (calmodulin 2)
- TNPO1 (transportin 1)
- RGS2 (regulator of G protein signaling 2)
- TENM3 (teneurin transmembrane protein 3)
- PRKD3 (protein kinase D3)
- EIF4A1 (eukaryotic translation initiation factor 4A1)
- RPLP1 (ribosomal protein lateral stalk subunit P1)
- MFF (mitochondrial fission factor)
- MATR3 (matrin 3)
- LUC7L3 (LUC7 like 3 pre-mRNA splicing factor)
- FOXC1 (forkhead box C1)
- TGFBI (transforming growth factor beta induced)
- RPL19 (ribosomal protein L19)
- KPNB1 (karyopherin subunit beta 1)
- PRDX1 (peroxiredoxin 1)
- ATP1B3 (ATPase Na+/K+ transporting subunit beta 3)
- VDAC1 (voltage dependent anion channel 1)
- TBXT (T-box transcription factor T)
- PRRC2B (proline rich coiled-coil 2B)
- ANLN (anillin, actin binding protein)
- XPO1 (exportin 1)
- SLC7A11 (solute carrier family 7 member 11)
- AGFG1 (ArfGAP with FG repeats 1)
- ASPM (assembly factor for spindle microtubules)
- ZMYND8 (zinc finger MYND-type containing 8)
- MKI67 (marker of proliferation Ki-67)
- CDH11 (cadherin 11)
- PRPF40A (pre-mRNA processing factor 40A)
- SEPTIN10 (septin 10)
- SEMA3A (semaphorin 3A)
- CFLAR (CASP8 and FADD like apoptosis regulator)
- H3-3B (H3.3 histone B)
- IFIH1 (interferon induced with helicase C domain 1)
- PRRC2C (proline rich coiled-coil 2C)
- B2M (beta-2-microglobulin)
- RBMS3 (RNA binding motif single stranded interacting protein 3)
- SLC16A6 (solute carrier family 16 member 6)
- ATP2B1 (ATPase plasma membrane Ca2+ transporting 1)
- TNIP1 (TNFAIP3 interacting protein 1)
- ATRX (ATRX chromatin remodeler)
- EIF5B (eukaryotic translation initiation factor 5B)
- RPL7A (ribosomal protein L7a)
- PLEKHA5 (pleckstrin homology domain containing A5)
- DHX9 (DExH-box helicase 9)
- RAB10 (RAB10, member RAS oncogene family)
- ERRFI1 (ERBB receptor feedback inhibitor 1)
- ITGB1 (integrin subunit beta 1)
- RPLP0 (ribosomal protein lateral stalk subunit P0)
- AP2B1 (adaptor related protein complex 2 subunit beta 1)
- RPS23 (ribosomal protein S23)
- ARID4B (AT-rich interaction domain 4B)
- TOP2A (DNA topoisomerase II alpha)
- RAN (RAN, member RAS oncogene family)
- HNRNPA3 (heterogeneous nuclear ribonucleoprotein A3)
- TUBA1B (tubulin alpha 1b)
- TMSB4X (thymosin beta 4 X-linked)

Gene set: Terfenadine_NCI-H460
Terfenadine perturbation in NCI-H460 cell line (Tahoe Therapeutics)
